Organism: Homo sapiens
Source: Enrichr library LINCS L1000 Chem Pert
Set type: genes differentially expressed after treatment with a drug or compound
Resource: https://clue.io/

Up-regulated or higher (42):
ABCD1, ADCY2, ADRA1A, AKAP1, AKAP10, AKAP13, ANGPT2, APMAP, BBS4, BCAT1, BHMT2, BNIP3, C1QA, C1QB, CALM1, CAMSAP1, CARMIL1, CD86, CNPPD1, DCTN5, DHRS9, DHX32, DNPH1, DUSP1, EPS8L1,
GADD45A, GHR, GOLGB1, HLA-DRA, HPRT1, IQGAP1, KCNK10, KEAP1, KIT, NFATC3, PAPPA2, PIK3R3, PSMA7, SLC35F6, SPDEF, STUM, TMEM230

Down-regulated or lower (59):
AASDHPPT, ADSL, AGER, ARHGEF3, ARL3, ASGR1, ATP6V0E1, BCR, CAV2, CCDC25, CCDC81, CD24, CD55, CDC14A, CDC45, CETN1, CHIC2, COIL, DMAC2L, DNAJC6, EPHB1, EPS8L3, GAPDH, GNRHR, HAX1,
HBB, HSPA13, IKBKE, IL15, INVS, ISG20, KNG1, KNL1, LAMB4, MAGI1, MAGOHB, METRN, MOG, MVB12B, NAV2, NOSIP, NR4A3, NUCB2, P2RY13, PCLAF, PPAN, PPP1R14B, PPP1R7, PTGDR, PTPRA,
RAP1GAP, RBM15B, RFX5, SKP1, TAX1BP1, TCF3, TM9SF1, TPD52L2, TUBB6

Set: CPC014 SKB 24H-BRD-K75081836-10.0
